Organism: Homo sapiens
Source: Harmonizome dataset CM4AI KOLF21J CRISPRi Gene Perturbation Atlas
Set type: gene perturbation
Association: gene-gene perturbation associations by differential expression of gene A following perturbation of gene B
Measurement: gene expression by RNA-seq

Increased expression (241):
ALOX15 ASB12 SFXN3 MFAP5 KCNRG ARSF TRIM77 GFI1 CYP4F12 RGL4 BSX CEP295NL KCNJ5 EPB42 IGFL4 ANKRD22 SPINK1 SPINK4 TNFRSF6B PCDHB8 TM4SF1 CNTNAP4 SIRPB2 SLC25A41 GUCY2D
PTGER4 ABCA4 GAD1 LOC102724877 EPHB3 CCDC83 RNASE9 TWIST1 CEP41 ZC2HC1B DCST2 NMUR2 LVRN PTGS1 LCN15 CELA1 TCP11 GNG13 S100A7 NPIPA8 BRICD5 VSX1 CAPS RASSF6 APOA1
CPNE8-AS1 GCSAM KL MLANA ROPN1 GDF6 LOC124901872 ZAR1L EXOC3L1 GJD2 MIA GPR37L1 LMNTD2 IQUB SAXO4 TMA7B H2AC1 CFAP141 PMIS2 CFAP65 ODAD1 ANGPTL8 ZAR1 FKBP6 BHLHA9
TFEC TBX22 TBX20 MS4A6E AGTR1 INHBC MYO7A TNFRSF13B SLC6A2 RXFP1 NPPC FAM153A CD300E ATP13A5 TMEM236 NR1I3 PTP4A1 PSAPL1 CHRD ARL5C PTPRC OAS1 ACTL8 LIPK ACTG2
RPA4 PKHD1L1 DGCR6 TBC1D10C HAVCR1 F2RL3 CLEC4G TBXA2R CRHR1 CDK20 TSLP C11orf91 DQX1 KRT3 ACOX2 CCL25 ABCG8 BRDT HAMP TUBA8 EXTL1 UBQLNL MAGEA2B ALS2CL PATE4
SEL1L2 OR13G1 MSMP LMAN1L FAIM2 POU4F3 TTC22 VMO1 DMRTB1 AKR7A3 GPR62 SPHKAP PLA1A KLK4 CFAP47 SAMD9 NEIL3 RBM24 TPPP2 GPR149 SCNN1D PTCH2 FBXO39 NLRP1 ABCA10
STOML3 NUTM2B LPO POU3F2 SLITRK1 OR14A2 CYP2C19 PPP1R3G SLITRK6 GH1 AOC3 TGM2 FADS6 CIB3 DNAJC22 PHOSPHO1 CETP GABRD SERPIND1 APOA5 PRSS54 MAP4K5 FUT6 IGF2BP1 NUTM2A
C5orf63 CCN1 TMC4 ZBTB17 CAPZA1 NRIP2 CSGALNACT1 H2BC17 NIPAL1 ST13 PARD6A CBLN1 PRRT1 CNPY3 DHRSX PAFAH1B1 MT1H TATDN3 ZNF610 RAD23A BDP1 NOTCH2NLC TFCP2L1 CEP135 CACNA2D4
RALGAPA1 AMPH GPR87 SLC46A3 OVOL1 TM2D1 SMAD7 LRFN3 CLTRN TFCP2 NME1 MEIS3 CREB3 CLCN4 RGPD6 MAN1B1 LIMCH1 FHIP2A NFATC1 RIC8A ADSL MRPL3 EXOSC9 RPS6KA6 PHF21A
DRAXIN WDR75 MICOS10 SURF1 PTPN14 SDE2 FBXO17 DNTTIP2 CCDC200 B3GALNT1 UBA2 TINAGL1 NUP62 SEPTIN8 BLTP3B SCO2

Decreased expression (96):
BRINP3, IFI27, GLB1L, ZNF804B, CHRNG, BOP1, NAT16, TMEM144, ANKRD36, CSPG4, NGFR, TSHR, BTN1A1, UCP3, SHC2, TDRD9, VSTM2L, C16orf86, ITGB1BP2, TMC3, ZFP57, TP53INP2, NXPH3, GLYATL1, OGDHL,
S100A16, CIMAP2, EVI2A, SPMIP8, OR2F1, ODAD4, MYZAP, TRPC7, CLEC4A, CLUL1, POU5F1B, FRAT1, GOLGA6L10, CPEB2, JSRP1, ZNF547, F11, ZNF540, PABPC5, NIPAL3, STBD1, EFTUD2, FASTKD1, RPLP0, ZNF789,
SFRP1, CLCN2, ATXN7L2, TPR, PLK4, BNIP1, LRRTM1, SPTBN4, SIRT2, DGKA, EVI5, TCEANC, TSSK3, COMMD10, MBD4, TPH2, SLC9D1, HOMEZ, MACROD2, NTAN1, MEGF11, TRIM47, ZNF184, SLCO1B1, ZNF214,
POLG2, NPRL2, ZNF404, TSC22D4, ARF3, EML5, EPB41L2, THNSL2, PIK3C2B, OIP5, ZC3HAV1L, SMARCB1, WDR44, UBE2T, CMSS1, ANKFY1, PATL2, UFC1, MASTL, AP2S1, PDP2

Gene set: DPYSL3
dihydropyrimidinase-like 3.  (NCBI Entrez Gene Database, 1809)
